LJP006 MDAMB231 24H-AT-7519-0.12
Homo sapiens, Enrichr library LINCS L1000 Chem Pert

Set type: genes differentially expressed after treatment with a drug or compound
Resource: https://clue.io/

Up-regulated or higher (16):
CTTN, TACSTD2, TSPAN7, TCF4, PDIA3, HMGCR, MECOM, SPRR1A, MGLL, FAR2, ARHGEF3, PID1, PRAME, HOPX, BCAT1, LCP1

Down-regulated or lower (22):
- BACE2 (beta-secretase 2)
- BRCA1 (BRCA1 DNA repair associated)
- CAST (calpastatin)
- CD24 (CD24 molecule)
- CFB (complement factor B)
- CHL1 (cell adhesion molecule L1 like)
- CYBA (cytochrome b-245 alpha chain)
- DDX3Y (DEAD-box helicase 3 Y-linked)
- GPX1 (glutathione peroxidase 1)
- H4C3 (H4 clustered histone 3)
- HNMT (histamine N-methyltransferase)
- IRS1 (insulin receptor substrate 1)
- ISG15 (ISG15 ubiquitin like modifier)
- KDM5D (lysine demethylase 5D)
- MUC5B (mucin 5B, oligomeric mucus/gel-forming)
- OAS1 (2'-5'-oligoadenylate synthetase 1)
- PLAAT4 (phospholipase A and acyltransferase 4)
- PLS1 (plastin 1)
- PYCARD (PYD and CARD domain containing)
- RPS4Y1 (ribosomal protein S4 Y-linked 1)
- RRM2 (ribonucleotide reductase regulatory subunit M2)
- SUCLG2 (succinate-CoA ligase GDP-forming subunit beta)
